Gene list: Erdafitinib _AN3 CA
Species: Homo sapiens
Database: Harmonizome dataset Tahoe Therapeutics Tahoe 100M Perturbation Atlas
Description: Erdafitinib perturbation in AN3 CA cell line (Tahoe Therapeutics)
Set type: drug perturbation
Association: gene-drug perturbation associations by differential expression of gene following drug perturbation
Measurement: gene expression by RNA-seq

Increased expression (100):
- MEST (mesoderm specific transcript)
- VIM (vimentin)
- HSP90AB1 (heat shock protein 90 alpha family class B member 1)
- HNRNPA1 (heterogeneous nuclear ribonucleoprotein A1)
- TMSB4X (thymosin beta 4 X-linked)
- HNRNPA2B1 (heterogeneous nuclear ribonucleoprotein A2/B1)
- PDE4D (phosphodiesterase 4D)
- EEF2 (eukaryotic translation elongation factor 2)
- HSP90B1 (heat shock protein 90 beta family member 1)
- RPL23 (ribosomal protein L23)
- SFTPA2 (surfactant protein A2)
- HSP90AA1 (heat shock protein 90 alpha family class A member 1)
- RPS12 (ribosomal protein S12)
- ENO1 (enolase 1)
- EEF1A1 (eukaryotic translation elongation factor 1 alpha 1)
- LDHA (lactate dehydrogenase A)
- BNIP3 (BCL2 interacting protein 3)
- PGK1 (phosphoglycerate kinase 1)
- SET (SET nuclear proto-oncogene)
- RPS4X (ribosomal protein S4 X-linked)
- HSPA8 (heat shock protein family A (Hsp70) member 8)
- NPM1 (nucleophosmin 1)
- CALR (calreticulin)
- RPS19 (ribosomal protein S19)
- RPL12 (ribosomal protein L12)
- HNRNPC (heterogeneous nuclear ribonucleoprotein C)
- RPS8 (ribosomal protein S8)
- RPS6 (ribosomal protein S6)
- TPM3 (tropomyosin 3)
- EIF4G2 (eukaryotic translation initiation factor 4 gamma 2)
- RPS2 (ribosomal protein S2)
- PDIA3 (protein disulfide isomerase family A member 3)
- RACK1 (receptor for activated C kinase 1)
- ACTG1 (actin gamma 1)
- RPL3 (ribosomal protein L3)
- MACF1 (microtubule actin crosslinking factor 1)
- THBS1 (thrombospondin 1)
- DDIT4 (DNA damage inducible transcript 4)
- ITGAV (integrin subunit alpha V)
- SFPQ (splicing factor proline and glutamine rich)
- RPLP0 (ribosomal protein lateral stalk subunit P0)
- EXT1 (exostosin glycosyltransferase 1)
- SPTBN1 (spectrin beta, non-erythrocytic 1)
- RPL30 (ribosomal protein L30)
- DSCAM (DS cell adhesion molecule)
- NAV2 (neuron navigator 2)
- DNAJC5 (DnaJ heat shock protein family (Hsp40) member C5)
- XPO1 (exportin 1)
- ZC3HAV1 (zinc finger CCCH-type containing, antiviral 1)
- CTNNB1 (catenin beta 1)
- COL5A2 (collagen type V alpha 2 chain)
- TPI1 (triosephosphate isomerase 1)
- MKI67 (marker of proliferation Ki-67)
- KIF11 (kinesin family member 11)
- ANKRD11 (ankyrin repeat domain 11)
- TMED2 (transmembrane p24 trafficking protein 2)
- EZR (ezrin)
- ID3 (inhibitor of DNA binding 3)
- RPL7 (ribosomal protein L7)
- CD55 (CD55 molecule (Cromer blood group))
- STAT1 (signal transducer and activator of transcription 1)
- HSPD1 (heat shock protein family D (Hsp60) member 1)
- RPS17 (ribosomal protein S17)
- MAML2 (mastermind like transcriptional coactivator 2)
- FNDC3B (fibronectin type III domain containing 3B)
- VEGFA (vascular endothelial growth factor A)
- KAZN (kazrin, periplakin interacting protein)
- PDIA6 (protein disulfide isomerase family A member 6)
- CCNG2 (cyclin G2)
- TMSB10 (thymosin beta 10)
- EEF1G (eukaryotic translation elongation factor 1 gamma)
- SETD2 (SET domain containing 2, histone lysine methyltransferase)
- BCOR (BCL6 corepressor)
- USP9X (ubiquitin specific peptidase 9 X-linked)
- RPL37 (ribosomal protein L37)
- ANXA2 (annexin A2)
- IPO7 (importin 7)
- HERC4 (HECT and RLD domain containing E3 ubiquitin protein ligase 4)
- RPS14 (ribosomal protein S14)
- CHD3 (chromodomain helicase DNA binding protein 3)
- ATP6V0E1 (ATPase H+ transporting V0 subunit e1)
- HNRNPU (heterogeneous nuclear ribonucleoprotein U)
- WWOX (WW domain containing oxidoreductase)
- CREBBP (CREB binding lysine acetyltransferase)
- IGF2BP2 (insulin like growth factor 2 mRNA binding protein 2)
- HDLBP (high density lipoprotein binding protein)
- PRELID2 (PRELI domain containing 2)
- BRD2 (bromodomain containing 2)
- LMO7 (LIM domain 7)
- ARHGAP5 (Rho GTPase activating protein 5)
- B2M (beta-2-microglobulin)
- TSHZ2 (teashirt zinc finger homeobox 2)
- RPL8 (ribosomal protein L8)
- RPL11 (ribosomal protein L11)
- DDX18 (DEAD-box helicase 18)
- BTN3A3 (butyrophilin subfamily 3 member A3)
- PDE10A (phosphodiesterase 10A)
- HMGB2 (high mobility group box 2)
- RPS21 (ribosomal protein S21)
- SHROOM3 (shroom family member 3)

Decreased expression (100):
PRKG1, TPK1, COL1A2, MEOX2, RANBP17, ZEB1, SSBP2, ZNF292, NFIB, NCOA1, AK1, AP3B1, NFIA, KDM5B, MED13L, CADM2, NIPBL, OGA, PHIP, TCF12, LPP, DOCK3, NUDT3, IMMP2L, RHEB,
BMPR1A, POU2F1, SOBP, AKAP9, NCOR2, FNDC3A, KMT2A, SCAPER, GPHN, MIS18BP1, PAXBP1, APBB2, NBEAL1, SRPK2, TRPM7, PRTG, SYNE2, WSB1, KMT2E, SUPT3H, TRERF1, PDS5B, TNRC6B, MYCBP2, PARD3,
PHF3, TTC28, UBTD2, ZBTB20, PDGFC, DENND5B, TET1, MEF2A, NBEA, EVI5, RNF145, VDAC1, ZNF451, REV3L, FARP1, PTEN, DEPDC1B, PCCA, SMC4, MIPOL1, FNBP4, RERE, FBXL7, PNISR, ARID4B,
MARCHF6, RBM25, CCNY, PTPN14, FCHSD2, MON2, SEPTIN11, RBM33, ATP8A1, HBP1, IFRD1, ERBIN, ZNF827, ZFX, DDHD1, SLC4A7, SQSTM1, ACBD6, MMS22L, CAMSAP2, RBM39, ABI2, BRAF, MKLN1, KDM4B
